CPC008 A549 6H-ncgc00184716-01-10.0
Homo sapiens, Enrichr library LINCS L1000 Chem Pert

Set type: genes differentially expressed after treatment with a drug or compound
Resource: https://clue.io/

Up-regulated or higher (174):
DKFZP434A062, FOXN1, ZNHIT2, KCNAB1, COPZ1, TGM3, CXCL2, CCDC91, IL12A, COCH, AFF1, CPOX, LAIR2, MPP3, ZNF787, NOX1, BNIP3, HUS1, RENBP, ITGA2B, LPCAT4, ALDH7A1, LDOC1, ZKSCAN4, BFSP1,
ZBTB24, KRIT1, IL22RA1, MOG, ATP6V0A1, DCAF11, GFAP, KCNA5, SYNRG, NPHS1, ARL2BP, NR0B2, PPP1R26, CD44, MAPK14, TMPRSS3, OGFRL1, PROM1, PIGF, DNAI2, LYST, AKTIP, CNOT1, ARID1A, HMBS,
LAMP2, OPLAH, LOXL2, ITGA2, PRAMEF11, PPP2R5D, IPO7, IFNA10, ICAM1, ACO2, KIF17, IL16, HEATR1, PREPL, UBE2C, EHD2, KRT4, NRF1, LSM14A, FERMT2, ZNF783, KCNQ1DN, NPAS1, CALY, NPRL3,
DTX2, LAMA2, IGHM, CD55, NEU2, ATP2A3, TCF3, ITPR1, PRKG1, IFI44L, PTPRC, IER3IP1, TMEM161A, KLK3, DRD1, FN1, TCF12, NRSN2, KRT19P2, ETF1, GRK4, PTPN21, CLIP1, NPR2, CNOT8,
CD24, IFNGR1, B4GALT4, NRP1, CLCNKB, ZNF329, XK, TM4SF1, PRNP, KRT31, PGRMC1, TAF4, TFPI, HTT, NRTN, ZNHIT3, NEDD4L, TANC2, HLF, ID4, API5, LAMB4, MAPKBP1, FAM53B, PVR,
SHTN1, GAPDH, NRXN2, LHCGR, TAPBPL, CDC14A, LRPAP1, CCHCR1, PDE4DIP, CACNB1, INHBE, AAGAB, ID3, TALDO1, IL11RA, ZNHIT6, OPRPN, TAF4B, DOCK6, BMP3, ACAA2, RECK, IFT81, DLEC1, ATP2B3,
NALF2, ITGA4, NR0B1, CNOT3, ATXN10, ATP2B1, MAP4K1, HLTF, TRAM2, MARS1, ATG3, HSPG2, ITGB4, DDX31, HUNK, DNAH3, NTRK2, ERG, NOX4, NUDT21, KCND3, ZNF79, CTRB2, IDS

Down-regulated or lower (121):
FAM120A, DNAH9, CALM1, DDR1, DUSP1, CRYGA, CLCN3, EGFR, TBP, EML3, ITIH4, FOLH1, DIAPH3, TSPAN6, ELAVL1, CYB5R4, KHDRBS3, DCTD, DDX3X, CDH6, SPR, DNAI1, COMP, GCAT, ACAT1,
DDR2, FOXO4, FADS1, CENPM, SOD2, NR1I2, DEPDC5, CX3CR1, EHD1, FBXW7, CEP83, IL4R, DDX41, SIKE1, DBI, CYP39A1, COG7, GAP43, DLG5, CPT2, SESN1, CHRNA2, CROCCP2, SDHB, RASGRP2,
FANCI, ARF1, RHOV, CREB1, APPBP2, CYP4A11, CXCR3, FFAR2, CYLC1, CRYGC, CD46, FAM13A, SSTR3, PPIL2, IL1B, LAGE3, SYK, AMBN, TNFRSF4, PPP1R17, PRR15L, FPR3, ABCG1, ANKRD10, RPL18,
GPER1, UBR5, YWHAQ, PLXNA1, GRIN2A, EGR4, NPRL2, PKLR, AQP5, RITA1, ALG12, INPP5D, COX11, SPINK2, KAT7, RGS5, FOXF1, CEP135, CEP164, PIK3R4, FKBP2, MAMLD1, SLC22A1, PRG4, BRF1,
HELZ, ADH1B, HGSNAT, PCM1, APLP2, CASP3, RBM6, FLOT1, CCDC28B, RFPL2, VPS28, DCT, H3C8, TFDP1, KCNJ5, GAA, CD58, DDAH2, CRYZ, ADIPOR2, CCL13
